Relugolix_CHP-212
Homo sapiens, Harmonizome dataset Tahoe Therapeutics Tahoe 100M Perturbation Atlas

Relugolix perturbation in CHP-212 cell line (Tahoe Therapeutics)

Set type: drug perturbation
Association: gene-drug perturbation associations by differential expression of gene following drug perturbation
Measurement: gene expression by RNA-seq

Increased expression (100):
- IGF2 (insulin like growth factor 2)
- NALF1 (NALCN channel auxiliary factor 1)
- TRIO (trio Rho guanine nucleotide exchange factor)
- LRFN5 (leucine rich repeat and fibronectin type III domain containing 5)
- SOS1 (SOS Ras/Rac guanine nucleotide exchange factor 1)
- CEMIP (cell migration inducing hyaluronidase 1)
- AKAP12 (A-kinase anchoring protein 12)
- ARHGAP9 (Rho GTPase activating protein 9)
- NRP1 (neuropilin 1)
- GREM2 (gremlin 2, DAN family BMP antagonist)
- PLEKHA5 (pleckstrin homology domain containing A5)
- TENM4 (teneurin transmembrane protein 4)
- PTEN (phosphatase and tensin homolog)
- PACS1 (phosphofurin acidic cluster sorting protein 1)
- SMURF2 (SMAD specific E3 ubiquitin protein ligase 2)
- PTPRK (protein tyrosine phosphatase receptor type K)
- TPST1 (tyrosylprotein sulfotransferase 1)
- PLPP1 (phospholipid phosphatase 1)
- EPAS1 (endothelial PAS domain protein 1)
- PDE10A (phosphodiesterase 10A)
- ANTXR1 (ANTXR cell adhesion molecule 1)
- TRPA1 (transient receptor potential cation channel subfamily A member 1)
- UNC5C (unc-5 netrin receptor C)
- COL4A5 (collagen type IV alpha 5 chain)
- CEMIP2 (cell migration inducing hyaluronidase 2)
- ZBTB20 (zinc finger and BTB domain containing 20)
- RPTOR (regulatory associated protein of MTOR complex 1)
- TCF12 (transcription factor 12)
- PTPRE (protein tyrosine phosphatase receptor type E)
- PRKAR1A (protein kinase cAMP-dependent type I regulatory subunit alpha)
- CPNE8 (copine 8)
- COL4A2 (collagen type IV alpha 2 chain)
- ADGRG6 (adhesion G protein-coupled receptor G6)
- PDGFRB (platelet derived growth factor receptor beta)
- PRKRIP1 (PRKR interacting protein 1)
- DNMBP (dynamin binding protein)
- TFPI (tissue factor pathway inhibitor)
- DOCK5 (dedicator of cytokinesis 5)
- SMAD6 (SMAD family member 6)
- SERPINE1 (serpin family E member 1)
- SOX5 (SRY-box transcription factor 5)
- RUNX1 (RUNX family transcription factor 1)
- ADAMTS9 (ADAM metallopeptidase with thrombospondin type 1 motif 9)
- THSD7A (thrombospondin type 1 domain containing 7A)
- SMAD3 (SMAD family member 3)
- JMJD1C (jumonji domain containing 1C)
- CACNA2D1 (calcium voltage-gated channel auxiliary subunit alpha2delta 1)
- HMBOX1 (homeobox containing 1)
- REV3L (REV3 like, DNA directed polymerase zeta catalytic subunit)
- SH3PXD2B (SH3 and PX domains 2B)
- CHD9 (chromodomain helicase DNA binding protein 9)
- SVIL (supervillin)
- SLC44A1 (solute carrier family 44 member 1)
- ITGA2 (integrin subunit alpha 2)
- ST6GALNAC3 (ST6 N-acetylgalactosaminide alpha-2,6-sialyltransferase 3)
- PALM2AKAP2 (PALM2 and AKAP2 fusion)
- VEGFA (vascular endothelial growth factor A)
- FAM107B (family with sequence similarity 107 member B)
- C1orf21 (chromosome 1 open reading frame 21)
- BMERB1 (bMERB domain containing 1)
- FTH1 (ferritin heavy chain 1)
- ASCC3 (activating signal cointegrator 1 complex subunit 3)
- ANTXR2 (ANTXR cell adhesion molecule 2)
- STC1 (stanniocalcin 1)
- PDZRN3 (PDZ domain containing ring finger 3)
- ZEB1 (zinc finger E-box binding homeobox 1)
- ATP13A3 (ATPase 13A3)
- ARID1B (AT-rich interaction domain 1B)
- BMPR2 (bone morphogenetic protein receptor type 2)
- PCBP3 (poly(rC) binding protein 3)
- SAMD5 (sterile alpha motif domain containing 5)
- THSD4 (thrombospondin type 1 domain containing 4)
- FRMD4A (FERM domain containing 4A)
- MEF2A (myocyte enhancer factor 2A)
- MSI2 (musashi RNA binding protein 2)
- UTY (ubiquitously transcribed tetratricopeptide repeat containing, Y-linked)
- TRIM24 (tripartite motif containing 24)
- LOXL2 (lysyl oxidase like 2)
- PSD3 (pleckstrin and Sec7 domain containing 3)
- VPS13B (vacuolar protein sorting 13 homolog B)
- RASSF8 (Ras association domain family member 8)
- SYTL3 (synaptotagmin like 3)
- YEATS2 (YEATS domain containing 2)
- ZNF804A (zinc finger protein 804A)
- KIRREL1 (kirre like nephrin family adhesion molecule 1)
- TEAD1 (TEA domain transcription factor 1)
- PLEKHA2 (pleckstrin homology domain containing A2)
- GTF2I (general transcription factor IIi)
- MICU3 (mitochondrial calcium uptake 3)
- ARHGAP24 (Rho GTPase activating protein 24)
- RAP1GDS1 (Rap1 GTPase-GDP dissociation stimulator 1)
- PHACTR2 (phosphatase and actin regulator 2)
- COL18A1 (collagen type XVIII alpha 1 chain)
- IGFBP3 (insulin like growth factor binding protein 3)
- RLIM (ring finger protein, LIM domain interacting)
- WNT5A (Wnt family member 5A)
- HIP1 (huntingtin interacting protein 1)
- SLC2A3 (solute carrier family 2 member 3)
- ACBD6 (acyl-CoA binding domain containing 6)
- PPFIBP1 (PPFIB scaffold protein 1)

Decreased expression (100):
- DDX1 (DEAD-box helicase 1)
- VCL (vinculin)
- GAPDH (glyceraldehyde-3-phosphate dehydrogenase)
- PTMA (prothymosin alpha)
- VIM (vimentin)
- RPL23 (ribosomal protein L23)
- ZSWIM6 (zinc finger SWIM-type containing 6)
- HSP90AB1 (heat shock protein 90 alpha family class B member 1)
- HSPA5 (heat shock protein family A (Hsp70) member 5)
- RPL19 (ribosomal protein L19)
- TLE4 (TLE family member 4, transcriptional corepressor)
- HSP90AA1 (heat shock protein 90 alpha family class A member 1)
- TRIB2 (tribbles pseudokinase 2)
- DSCAM (DS cell adhesion molecule)
- TPT1 (tumor protein, translationally-controlled 1)
- TMSB10 (thymosin beta 10)
- HSP90B1 (heat shock protein 90 beta family member 1)
- RPL34 (ribosomal protein L34)
- AHNAK (AHNAK nucleoprotein)
- HNRNPA2B1 (heterogeneous nuclear ribonucleoprotein A2/B1)
- RPS24 (ribosomal protein S24)
- INTS6 (integrator complex subunit 6)
- RPS6 (ribosomal protein S6)
- RPS27A (ribosomal protein S27a)
- CANX (calnexin)
- COL1A1 (collagen type I alpha 1 chain)
- ZNF292 (zinc finger protein 292)
- MED13 (mediator complex subunit 13)
- DPH6 (diphthamine biosynthesis 6)
- FMN1 (formin 1)
- KDM4C (lysine demethylase 4C)
- UBC (ubiquitin C)
- DST (dystonin)
- NAP1L1 (nucleosome assembly protein 1 like 1)
- ACTG1 (actin gamma 1)
- CCDC47 (coiled-coil domain containing 47)
- KDM3A (lysine demethylase 3A)
- EGR1 (early growth response 1)
- LMNA (lamin A/C)
- EIF4A1 (eukaryotic translation initiation factor 4A1)
- PGK1 (phosphoglycerate kinase 1)
- RPL35A (ribosomal protein L35a)
- TPM1 (tropomyosin 1)
- PCBP2 (poly(rC) binding protein 2)
- ARID4B (AT-rich interaction domain 4B)
- RPL37A (ribosomal protein L37a)
- HNRNPH1 (heterogeneous nuclear ribonucleoprotein H1)
- LIMA1 (LIM domain and actin binding 1)
- CTNND1 (catenin delta 1)
- FERMT2 (FERM domain containing kindlin 2)
- MBD5 (methyl-CpG binding domain protein 5)
- MEIS2 (Meis homeobox 2)
- MBNL1 (muscleblind like splicing regulator 1)
- NFAT5 (nuclear factor of activated T cells 5)
- PNISR (PNN interacting serine and arginine rich protein)
- SQSTM1 (sequestosome 1)
- SNX14 (sorting nexin 14)
- LSAMP (limbic system associated membrane protein)
- LOC112694756 (uncharaterized LOC112694756)
- LUC7L3 (LUC7 like 3 pre-mRNA splicing factor)
- STK38L (serine/threonine kinase 38 like)
- TCF7L2 (transcription factor 7 like 2)
- RPLP1 (ribosomal protein lateral stalk subunit P1)
- RPL32 (ribosomal protein L32)
- DLC1 (DLC1 Rho GTPase activating protein)
- MCL1 (MCL1 apoptosis regulator, BCL2 family member)
- CDK12 (cyclin dependent kinase 12)
- DDX5 (DEAD-box helicase 5)
- FTL (ferritin light chain)
- BNIP3L (BCL2 interacting protein 3 like)
- RPL27 (ribosomal protein L27)
- HMGB2 (high mobility group box 2)
- RPL11 (ribosomal protein L11)
- RPL38 (ribosomal protein L38)
- NPM1 (nucleophosmin 1)
- NREP (neuronal regeneration related protein)
- RACK1 (receptor for activated C kinase 1)
- ASH1L (ASH1 like histone lysine methyltransferase)
- PABPC1 (poly(A) binding protein cytoplasmic 1)
- NUCKS1 (nuclear casein kinase and cyclin dependent kinase substrate 1)
- SON (SON DNA and RNA binding protein)
- MYO1E (myosin IE)
- SCG2 (secretogranin II)
- HDLBP (high density lipoprotein binding protein)
- PDLIM5 (PDZ and LIM domain 5)
- RPL12 (ribosomal protein L12)
- CADM2 (cell adhesion molecule 2)
- H3-3B (H3.3 histone B)
- PTPN13 (protein tyrosine phosphatase non-receptor type 13)
- RPL31 (ribosomal protein L31)
- CTNNB1 (catenin beta 1)
- RPS19 (ribosomal protein S19)
- GNAS (GNAS complex locus)
- RPS17 (ribosomal protein S17)
- TIMP3 (TIMP metallopeptidase inhibitor 3)
- RPS14 (ribosomal protein S14)
- COL3A1 (collagen type III alpha 1 chain)
- RPS8 (ribosomal protein S8)
- MARCKS (myristoylated alanine rich protein kinase C substrate)
- S100A6 (S100 calcium binding protein A6)
